Profiling Normal Cancerous Prostate GSE62410 1
Homo sapiens, Enrichr library RNAseq Automatic GEO Signatures Human

Study: GSE62410
Set type: genes differentially expressed between conditions of a GEO RNA-seq study

Up-regulated or higher (250):
GAGE2A, KLK2, MAGEA1, RNF187, FGFRL1, FAAH, OACYLP, SAMD11, TUBA3E, RNF130, PLEKHB1, TMEFF2, XAGE1B, INPP5J, FOLH1, ATP10A, HTR3A, RAB26, GJB1, ST3GAL1, WNT10B, PRAME, SARM1, CKB, DNASE2B,
SCML2, SEMA6A, ADAM22, CYP4F62P, MOGAT2, PKN1, SLC25A23, GLB1L2, GAGE12G, KLK15, DBT, PKDCC, ZDHHC23, GRK1, SPIC, ALOX15, EPHX2, RFPL2, PARP10, PLPP1, ZBTB42, STK39, XAGE1A, PAGE1, MPP2,
DNASE1, ECH1, CMBL, ADAM11, HLA-DMB, RASEF, EPHA7, DDC, EIF4EBP3, ACADSB, ALDH6A1, MARCKSL1, ZIC5, CHRNA2, DUXAP9, MAGEA6, GSC, SLC27A2, NRN1, TUB, AADAT, RP11-382M14.1, SORD, PEBP4, ASRGL1,
TRPM2, DOCK3, GNAZ, GUCY1B1, NDUFB4, GLYATL1P1, IQGAP2, PIK3R3, CSAG3, GAGE1, CSAG1, PODXL, EDA, CHPT1, KLKP1, ZG16B, TAFA4, RP11-40A7.2, MYBPC1, FCGBP, TTC6, GUCY1A1, TMSB15A, STEAP2, ADH1C,
SLC25A33, SLAIN1, VIPR1, NDRG2, ATP6V0E2, CBX8, KIF1A, LYNX1, DAGLA, CDK19, LDHD, SLC16A6, C11orf71, EPHX1, NBEAP3, KCNJ11, REPIN1, ARRB1, RAP1GAP, RASSF3, CXXC5, TERT, NEXMIF, ENPP1, GTF2H2C,
DEPTOR, BAGE2, MYH14, EPHA6, CGNL1, UGT2B15, SELENBP1, SLC16A10, PEG3, P4HTM, TMEM184A, UGT2B11, ADGRL1, COQ8A, PEX10, KLK4, GTF2H2, LYPD8, JAKMIP1, CARNS1, PRKACB, CPE, C9orf152, NCAM2, UGT2B17,
ACSL1, MCF2L, PACSIN1, SMKR1, HOXB13, PPFIA2, MLPH, GAGE12F, EPHB3, ABHD2, PODXL2, CT45A10, CHDH, CGREF1, EGF, GLYATL1, ZCCHC24, SLC45A3, MPC2, ABCC8, PTGFR, DLG3, PLEKHD1, AIF1L, CREB3L4,
CARD14, FZD4, FNDC10, SRD5A3, EPHA3, CEBPA, HID1, SLC9A2, TRIM36, MAGEA2B, CDH12, ERBB3, TMEM125, EFCC1, FOLH1B, LRRC20, TPD52, PPP3CA, NGEF, ARHGEF26, NKX3-1, PDX1, SLC35E2B, TMEM52, TJP3,
ACADL, IL17RB, IQANK1, ARFGEF3, NUDT8, DIO1, HPN, ABCD1, EFCAB12, AC093838.4, NREP, PABPC5, AMD1, SLC44A4, MAPT, RYR2, SLC30A4, CLGN, HGD, SOX8, SLC25A45, AR, PRR15L, SFTPA2, GATA2,
LIMCH1, STYXL2, GHR, MCCC1, PRKAR2B, ACSM3, CSMD1, RANBP3L, CYP2C18, RAMP1, PCCB, FOXA1, USP54, MAFB, RPS6KL1, KANSL1L, MTND4P20, REEP6, GCG, EEF1A2, UGT2B28, LPL, PNPLA7, JAKMIP3, GAMT

Down-regulated or lower (250):
ACSL4 ACTN1 ADAM19 ADAM8 AFAP1L2 AHR AKR1B1 ALDH7A1 AMIGO2 AMOTL1 AMOTL2 ANGPTL4 ANO1 ANXA1 ANXA2 ANXA3 ANXA8 ANXA8L1 APOBEC3C ARAP3 ARHGAP23 ARHGAP25 ARHGDIB ARHGEF28 ARL4C
ARMCX1 ARMCX2 ARPC2 B3GALNT1 B3GNT3 B3GNT5 BACE2 BASP1 BCAR3 BDKRB2 C19orf33 CA2 CALML3 CAP1 CARD10 CASP1 CAV1 CAV2 CAVIN1 CCNA1 CD24 CD44 CD59 CD82 CDC50B
CDH3 CDK6 CERCAM CLMP CNN2 COL4A1 COL4A2 COTL1 CPNE8 CTSC DCBLD2 DEPDC7 DKK3 DMKN DNMBP ECHDC1 EFEMP1 EFHD2 EFNB1 EHD1 EHD2 ELK3 EPHA2 ERAP2 ERCC1
ETHE1 ETV4 EXT1 F3 FBLIM1 FGFBP1 FHL2 FHOD3 FLNA FN1 FOSL1 FOXL1 FRMD6 FSCN1 FST GALNT3 GALNT6 GJA1 GJB3 GJB5 GNA15 GNAI2 GPC1 GPR87 GRN
GSTP1 HES2 HMGA2 HOMER3 IER3 IFFO2 IFI16 IFNLR1 IGFBP4 IL4R INKA1 INPP4B ITGA3 ITGB5 ITGB8 JAK1 KANK1 KCNJ5-AS1 KCNK6 KCNN4 KCTD12 KDSR KIFC3 KRT19 KRT23
KRT5 KRT6A KRT7 LAMP1 LGALS1 LGALS3 LHFPL6 LIMA1 LIPG LMNA MAPK13 MCAM MCC MDFI MEAK7 MET MFAP2 MICALL1 MMP1 MSMO1 MSN MT1E MT2A MVP MXRA7
MYH9 MYO1B MYO1E MYOF NME4 NSG1 NXN NYNRIN OBSL1 OCIAD2 PAK1 PALM2AKAP2 PAQR7 PARD3 PCSK9 PDLIM1 PDLIM4 PGAP4 PGF PHLDB1 PHLDB2 PKP2 PLEK2 PLEKHA2 PLP2
PLS3 PLSCR1 PLXNA2 PPP1R18 PPP4R1 PRKCQ PRSS23 PTHLH PXN PYGL RAB34 RAC2 RBMS2 RPSAP52 RUNX1 S100A10 S100A14 S100A16 S100A2 S100A3 S100A6 SAA1 SCRN1 SDC1 SDC4
SEMA3A SEMA7A SERPINB2 SFN SGCE SH3BGRL3 SH3BP1 SIRPA SLC12A4 SLCO3A1 SMAD3 SORBS3 SOX15 SPARC SPRR1B SPTBN1 SQLE SQOR SSPN STAT6 STK17A STOM SULF2 SYK TACSTD2
TBC1D2 TENM3 TFCP2 TFPI2 TGFBR2 THBS1 TIMP1 TINAGL1 TMEM256-PLSCR3 TMEM40 TMSB10 TMSB4X TNFRSF12A TNFRSF21 TNS4 TPM2 TPM4 TRIM29 TSPAN1 VASP VEGFC WWTR1 ZBED2 ZFP36L2 ZYX
